CPC009 VCAP 6H-BRD-K96704648-10.0
Homo sapiens, Enrichr library LINCS L1000 Chem Pert

Set type: genes differentially expressed after treatment with a drug or compound
Resource: https://clue.io/

Up-regulated or higher (13):
- GCAT (glycine C-acetyltransferase)
- CREBL2 (cAMP responsive element binding protein like 2)
- ECEL1 (endothelin converting enzyme like 1)
- CDK10 (cyclin dependent kinase 10)
- PLP1 (proteolipid protein 1)
- POU3F1 (POU class 3 homeobox 1)
- ATP9B (ATPase phospholipid transporting 9B)
- MBNL1 (muscleblind like splicing regulator 1)
- FOXG1 (forkhead box G1)
- MPC2 (mitochondrial pyruvate carrier 2)
- HAVCR1 (hepatitis A virus cellular receptor 1)
- IL16 (interleukin 16)
- EHD1 (EH domain containing 1)

Down-regulated or lower (33):
ABCD3, ACOX1, ADCK2, AHCYL2, AQP1, ATP2B1, ATXN1, CALU, CBFA2T2, CCT8L2, CCZ1, CLBA1, CPS1-IT1, EI24, ERBIN, FGA, GMFB, IDUA, IGFBP1, KLRC3, LRFN4, NFIB, NOTCH1, NOX4, NPM1,
NPM3, NRG1, PNMA2, POLD4, RAB11FIP2, RASA1, RNMT, SMYD3
